Organism: Homo sapiens
Source: Enrichr library LINCS L1000 Chem Pert Consensus Sigs
Set type: genes differentially expressed after treatment with a drug or compound
Resource: https://maayanlab.cloud/sigcom-lincs/#/Download

Up-regulated or higher (247):
ADAM9 ADAMDEC1 AKAP12 AKR1B1 ALOX5AP AMACR APOC2 ARHGEF28 ARHGEF3 ATP8A1 AZGP1 BASP1 BCAM BEX1 BTN3A1 C1QA CA11 CA9 CANT1 CCDC86 CCR5 CD3D CD3E CD3G CDH3
CFB CHGB CHI3L1 CHI3L2 CHMP3 CHN2 CHST2 CITED2 CLGN CLU CNR1 COG2 COG7 COL9A2 COX16 CPB1 CPE CPVL CREBL2 CST7 CTSD CXCL10 CXCL11 CXCL9 DACH1
DDX3Y DEK DEPP1 DLK1 DMPK DNAJC12 DNPH1 DUOX2 E2F2 E2F6 EFHD2 EHBP1 EIF1AY ENC1 ENO2 ENPP2 EPB41L3 EPHX2 ERAP2 ETHE1 EXT1 FABP7 FAM3C FBXL5 FBXO11
FEM1B FGL2 FLOT1 FST FXYD3 FYB1 G6PD GALC GALNT12 GBP1 GIMAP4 GLCE GNAI1 GPR18 GPX3 GTPBP8 HDAC9 HHEX HLA-DQA1 HLF HMGN4 HTRA1 IDO1 IFNAR1 IGSF6
IKBKE IKZF1 IL2RG INSM1 IPO13 ITGAE ITGAL ITGB1BP1 ITGB2 JUNB KCNJ16 KCNK3 KCNN4 KDM5D KIF5B KLHDC8A KRAS KYNU LAP3 LCK LCN2 LCP1 LCP2 LGALS2 LGR5
LSP1 LTF MAB21L1 MAP3K5 MAP7 MCTP1 MEIS2 MFNG MMP12 MMP7 MYB MYCN NCAM1 NDFIP1 NDRG1 NDUFA3 NEFH NEFM NHERF1 NOVA1 NOX1 NOX4 NPR3 NR2F1 NRCAM
NRIP3 NUCB1 NUSAP1 PAN2 PARM1 PBX1 PCNA PCP4 PCSK1 PDSS2 PEG10 PEG3 PEPD PFKL PGAM1 PHACTR2 PIEZO1 PKM PLOD2 PNKP PNMA2 POLR2I PPFIA4 PRDX4 PRKACB
PRKAR2B PROM1 PRUNE2 PTGER4 PTHLH PTPN7 PTPRA PYROXD1 QDPR QSOX1 RAD23B RARRES1 RASGRP1 RASSF4 RHOB RHOBTB3 RNASE3 RPS4Y1 RRS1 RTN2 SAP18 SCG2 SERPINB2 SERPINI1 SLC1A3
SLC38A10 SLC5A6 SLC75A1 SMCO4 SNAP25 SNCA SNX10 SOBP SORBS2 SORT1 SPAG16 SPINK2 SSBP3 STAR STMN2 TARP TCTA TEX2 TF TGFB1 TGOLN2 TLR4 TM4SF1 TMEM147 TMEM158
TMEM176A TMEM176B TNFSF10 TNFSF4 TOX TPM4 TRAPPC3 TRIB2 TSPAN12 TSPAN8 UBA2 UBE2J1 UCHL1 VLDLR VSNL1 WDR41 WEE1 YWHAQ ZBTB38 ZNF146 ZNF274 ZNF580

Down-regulated or lower (249):
ABCC5, ABHD3, ABHD6, ADGRG6, ADIRF, ALCAM, ANKRD11, ANO1, ANPEP, AQP1, AQP3, AREG, ARG1, ARHGAP5, ARNT2, ARPP19, ATP2B1, ATP6V0D1, ATP6V1H, BAD, BAZ1A, BGN, BTG3, C4BPA, CA2,
CALML5, CARMIL1, CASP2, CASP4, CCL18, CD163, CD36, CDKN2A, CELF1, CFD, CH25H, CHST15, CLDN10, CLDN5, CLIC5, CNN3, CNOT4, COL11A1, COL3A1, COL4A2, COL5A1, COL6A1, COL6A2, COLEC12, CORO1C,
COX7B, CPT1A, CRISPLD2, CRK, CTTN, CXCL12, CXCL14, CXCL2, CXCL8, CYP4B1, DAXX, DBN1, DDX21, DEFB1, DOCK4, DOCK9, DPP4, DUSP3, DYRK3, EAPP, EEF1A2, EEF1D, EGR3, EIF2S3, EIF5A,
EMP2, ESR1, F13A1, F2RL1, FABP4, FADS3, FAM50A, FBXW7, FCGR3B, G0S2, GAS6, GDF15, GNG11, GPR137B, GPX1, GPX7, GRHPR, GSTZ1, HBB, HELLS, HMG20B, HNRNPL, HOXC6, HOXD1, HSD17B4,
HSPA1A, HSPA6, IDE, IFI27, IFI6, IFT25, IGF1, IGF1R, IL1R1, IL6ST, IMPA2, INHBB, IRF7, IRF9, ISG15, ITM2C, ITSN1, JMJD6, KCNJ15, KDM6A, KMT2A, KRT14, KRT5, LAMP5, LMCD1,
LRRFIP1, MAFB, MALL, MAMLD1, MDK, MELK, MFAP2, MFAP3L, MGLL, MKNK2, MMD, MOCOS, MOK, MPDZ, MPZL2, MT1M, MX1, MX2, MYLK, MYO1B, NAMPT, NAT1, NFATC1, NFIB, NNMT,
NOLC1, NOTCH2NLA, NR2C1, NUTF2, NXN, OAS3, OLFML2B, OLFML3, OXA1L, PAEP, PCOLCE, PELI1, PLA2G12A, PLAAT3, PLLP, PMEPA1, PNN, POGLUT2, PPARG, PPBP, PPFIA1, PPP3CA, PQBP1, PRDX2, PRRG1,
PSAT1, PSMA6, PTPN14, PUF60, RAMP1, RAPGEF2, RELB, RGS2, RNF38, RPL39L, RPS6KA2, RREB1, S100A2, SAR1B, SC5D, SCGB1A1, SCGB1D2, SCGB2A1, SCGB2A2, SCUBE2, SELENOP, SERPINF1, SERPINH1, SFN, SFTPA2,
SFTPB, SFTPC, SHC1, SLC30A1, SLC39A4, SMARCD3, SMC1A, SP110, SPATA2L, SPINK1, SPON1, SPP1, SPRR2B, SRGN, ST6GALNAC4, STAT3, STEAP1, STK10, STK24, STOM, STRN3, STT3A, STUB1, SYNM, TAC1,
TACSTD2, TBL1X, TFAP2C, TGFBI, TGFBR2, THBD, THBS1, THBS2, THOC2, TNFRSF10B, TRAM1, TXLNA, TYROBP, UBE2B, UGCG, VWF, WASF1, WASHC4, WNT5A, ZBTB16, ZCCHC24, ZNF281, ZNF423, ZNF586

Set: Trilostane
